Set: GSE190534,GSE190536 0 V 3 CYCLOPHOSPHAMIDE MOUSE
Species: Mus musculus
Database: Enrichr library RummaGEO DrugPerturbations 2025
Study: GSE190534, GSE190536
Set type: genes differentially expressed after treatment with a drug or compound
Resource: https://rummageo.com/

Up-regulated or higher (1211):
Klf4, Lag3, Lbp, Gadd45b, Traf2, Spib, Nbl1, Hsd17b2, Lvrn, Lhx6, Phldb2, Tgfb2, Megf10, Mcc, Kctd6, Npc1l1, Saraf, Il24, Zbtb21, Creb3l3, Cebpb, Nfe2l1, Ccl20, Catip, Lama3,
Tdrd6, Ddx24, Nlrp3, Bfsp1, Tmem255a, Fbxo32, Kctd19, Sik1, Spink2, Parp8, Cfap70, Rab15, Epsti1, Il6, A3galt2, Inpp5j, Bbc3, St14, Prkar1b, Tektip1, Nupr1, Cnnm4, Trim21, Sh2d3c, Tmem40,
Fnip1, Sod3, Col11a2, Parp10, Ppef1, Pmaip1, Adamts6, Plekho2, Tmem52b, Klf6, Gsap, Mfhas1, Sash1, Sack1g, Cd28, Fzd5, Xirp1, Gfpt2, Aars1, Scrt1, Mpg, Nsrp1, Trim25, Muc4, Hephl1,
Isg15, Slc2a6, Sesn2, Rhob, Sh3bp2, Tnfrsf1b, Gdf15, Csrnp1, Plk2, Angptl6, Wdfy1, Gpnmb, Sema6c, Zcwpw1, Tmem132a, DEFB136, Myh6, Psd, Tdrd9, Mettl27, Rnd1, Tmem67, Dpp7, Neurl3, Rnf31,
Tnnt2, Nat9, Piwil2, Fbn1, Abi3bp, Hspa1a, Mmp13, Sfmbt1, Tmcc3, Myom2, Slc6a8, Fxyd1, Rfx5, Tcn2, Ubap1, Zfp622, Rapgef4, Arhgef2, Art5, Calr3, Spmap1, Cdh5, Majin, Vipr2, Cecr2,
Smyd4, APOBEC3H, Ca13, Edaradd, Soat2, Tmod1, Tm4sf1, Mims2, Ypel2, Tm4sf4, Susd1, Gml, Akap6, Sqstm1, Pdzk1ip1, Rnf19b, Ifit2, Rela, Slc49a3, Rasgef1a, Pak1ip1, Cfap161, Prdm11, Trim69, Hapstr1,
Prdm14, Lif, Usp43, Cfap58, Srd5a2, Ehd4, Gna14, Slc6a4, Kifc2, Esd, Hoxc11, Mapk4, Crem, Lcp2, H1f4, Tnfsf9, Tap1, CYP2F1, Lbh, Alb, Fam117a, Tmem192, Meiob, Robo2, Gla,
Ap3m2, Tmem184a, Efr3b, Syngr1, Pim1, Rin2, Matn2, Zfand5, Camk2n1, Zfhx2, Dlgap2, Klf10, Dcdc2a, Gpr68, Dock10, Lgals8, Cd8b1, Il34, Fxyd2, Slc2a7, Dhx58, Armc2, Tppp3, Ly6d, Rbm44,
Ankrd1, Jun, Il2rb, Pacsin1, Rad9b, Acacb, Cyp1a1, Ypel5, Cryab, Whamm, Sp100, Hs6st1, Plekho1, Cfap45, Nlgn2, Clgn, Rhof, Fxr2, Aplp1, Xaf1, Stat2, Mogat1, Arl4d, Neu3, Xrcc5,
Slc25a25, Ptgs2, Tm4sf19, Abat, Trim66, Fgfr1, Mep1a, Hsd11b1, Gpr152, H2ac19, Osmr, Mtus1, Layn, Spata1, Chst11, Samd9l, Adar, Chac1, Rtp4, Alox5ap, Psap, Chka, Ropn1l, Clhc1, Snx16,
Grina, Myo5b, Ckmt2, Vsig2, Ifi35, Maff, Nts, Iqcn, Sidt1, Aoc3, Slamf8, Tgfbr1, Rnf43, Scube3, Tnf, Nudt14, Obscn, Cst7, Tmem156, Lrch1, Hsd3b7, Adam8, Gldc, Pik3ip1, Dbp,
F7, Ctss, Tacr2, Nub1, Krt16, Areg, Tfcp2l1, Plau, Aldh1a3, Cnksr1, Sla, Dntt, Ppargc1a, Endod1, Ttn, Dtna, Igfbp5, Sncaip, Rassf5, Ube2h, DEFB135, Nfe2l2, Evpl, Slc22a3, Tmem132b,
Nr1d1, Enc1, Unc45b, Tnip1, Ncf4, Gpr176, Nfkbib, Npc2, Pdgfra, Ggt7, Esrp1, Atosa, Foxa1, Optn, Il9, Chrm1, Mx1, H3c13, Zswim6, Acsbg2, Rhod, Sema5a, Zap70, Trim56, Pacsin3,
Avil, Sdr42e1, Enah, Tgm2, Gdap1l1, Sh3bgrl2, Dnase1l3, Trpv1, Vps37b, Atp6v0c, Sv2a, Cyp26c1, Sytl2, Zfp36l1, Depp1, Plscr2, Morn5, Dyrk4, Per1, Rnf114, Zup1, Pip5k1a, B3gnt7, Mro, Dnah1,
Rgcc, Gorab, A4galt, Hycc1, Atp2a3, Zfand3, Igf2bp1, Epb41l5, Myl1, Trim8, Lpar2, Lgals3bp, Ifrd1, Hcar2, Syt17, Tor1aip1, Antxr1, Ccrl2, Spint1, Mafk, Colec11, Aurkc, Ankrd55, Cadm4, Csf1r,
Rab44, Lynx1, Cfd, Piwil4, Fosl2, Psmb10, Strbp, Insc, Hsh2d, Cilp2, Dusp8, Nabp1, Nuak1, Cers6, Iqsec3, Angpt4, Znfx1, Hectd2, Cx3cr1, Plcxd2, Crhbp, Ptpn5, Syt11, Pla2g2e, Sars1,
Nlrc3, Neurl1a, Gramd1c, Nectin4, Ets2, Abcc8, Tpo, Skil, Csf3, Akap3, Calcoco1, Pitx1, Tmem266, Vegfa, Six1, Nceh1, Adamts7, Cnbd2, Isg20, Ltbp3, Slc10a2, Smoc2, Tceal1, Tsc22d1, Tecta,
Uba7, Parp12, Elovl3, Serpinf2, Slc52a3, Pbx4, Mtm1, Slc31a2, Vtcn1, Tex29, Tnc, Dll1, Nod2, Mib2, Ppp1r15a, Stag3, Il1r2, Sack1f, Myh3, Fgd5, Sema4d, Efcab3, Pax4, Ndrg1, Vav1,
Rcan1, Gclm, Tnfaip3, Tmem176b, Vnn1, Ifih1, Cd300lb, Tmem232, Myo18b, Mast1, Rgs9, Cage1, Col27a1, Pdgfa, Patj, Dnai1, Irf9, Foxa3, Parp9, Fam81b, Atf3, Dock4, Ddit3, Rasa4, Mgat4a,
Dusp1, Fth1, Bmp2k, Junb, Mttp, Acp3, Serpine1, Cyp11a1, Fos, Ccdc28a, Slc4a3, Cystm1, Atp6v0b, Iqck, Tcim, Tnn, Scn4a, Rbpj, Man1a, Ass1, Itgb3, FTL, Cpe, Tlcd2, Casz1,
Map3k8, Dnajb9, Cyp26a1, Slc15a3, Relb, HLA-DMA, Bicc1, Pals1, Ngf, Hbegf, Bst2, Nr3c2, Spty2d1, Pik3cb, Ell2, Rgs16, Mapre3, Slpi, Gstt4, Ctsl, Ankrd45, Slc9a2, Sez6l, P2rx7, Cldn15,
Kcne4, Foxo3, Retreg1, Nfkb2, Fgf21, Ces4a, Ampd3, Zan, Cabp1, Cars1, Itga7, Psd2, Cited2, Sin3b, Tenm2, Fbll1, Rnf213, Cd274, Cd300lf, Cracdl, Dennd3, Apol6, Pnp, Abca5, Helz2,
Slc37a2, Tmem158, Efcab6, Gpr55, Nmi, Traf1, Zscan10, Dyrk3, Madcam1, Btc, Pnma8c, Srms, Daxx, Pnpla2, Irak2, Kcnab2, C1s1, Pax2, Aftph, Tmem140, Prdm9, Cpne9, Atg14, Tmem86a, Usp18,
Ctsh, Atf5, Bcl6, Plxnc1, Ier3, Fhl2, Tapbp, Adra2a, Cxcr3, Fgfr3, Shisa7, Nod1, Crebrf, Ttc39c, Csf1, Rasgef1c, Slc39a4, Ccn2, Apbb2, Rasgrf2, Il23a, Hspa4l, Snx30, Fchsd1, Ifngr2,
Chit1, Misp, Chchd10, Stab1, Cd68, Mark1, Ccl5, Ppfia4, SI, Pilra, Iqcg, Tdrd7, Itgb7, Tiam1, Birc7, Pkmyt1, Dnaaf4, Rps27a, CIST1, Synpo2, Acod1, Rrad, Ctsd, Gprin2, Ndrg2,
Cfap210, Rab33b, Clvs1, Traf5, Rdh8, Spdef, Sh3tc1, Cd79b, Orai2, Mpv17l, Syt2, Il15ra, Cdkn1a, Heph, Insig2, Srpx2, Lypd2, Syt7, Ntrk2, Tlr6, Grn, Kcnb1, Ccdc157, Krt17, Aloxe3,
Ccl2, Gsdmd, Psme2, Spry2, Stard5, Myo10, Fer1l6, Scara5, Plcl1, Ndrg4, Notch4, Ghitm, Stat1, Hvcn1, Nfasc, Tspan33, Cpeb1, Or10a4, Zcchc2, Fbxo39, Dusp16, Gdpd5, Mroh6, Magee1, Wdr88,
Fndc1, Itgax, Dnajc6, Sbsn, Tlr9, Slc1a2, Gramd2b, Tcp11l2, Mllt3, Nr6a1, Cers4, Klf11, Hap1, Zmynd12, Hyal1, Hoxc6, Gtpbp2, Psmb9, Pglyrp4, Irf5, Ctsz, Trib3, Rigi, Cx3cl1, Rufy4,
Znhit3, Tap2, Sema4a, Rbm43, Dusp15, Plekhh2, Lipg, Spp1, Abr, Pappa2, Hid1, Tbx21, Actn2, Mxd1, Greb1, Afp, Rb1, Anxa13, Btn2a2, Trp53inp1, Plk3, Ap5z1, Gipr, Lgals3, Bcl3,
Fas, Steap4, Lgi2, Spats2l, Alas1, MMP23B, Card11, Dpf3, Cpne6, Znrf1, Fhod3, Btg1, Klhl38, Plcb4, Apba2, Ccr7, Trafd1, Pabpc4l, Chi3l1, Elovl7, Il1rl2, L3mbtl1, Eaf1, Celsr1, Ptges,
Ttll7, Slc25a33, Noxred1, Tnfsf15, Tceal9, Nos2, Tlr2, Sntg2, P2rx1, Col20a1, Tbc1d31, Klhdc1, Odc1, Snap47, Shisal1, Rnasel, Ak7, Zfp36, Scpep1, Lrrc8b, Fcamr, Sult4a1, Calcrl, Uts2r, Irf1,
Gmnn, Eeig1, Ccdc191, Prag1, Otub2, Cimap2, IFI27L2, Cdkl3, Trim26, Mitd1, Col15a1, Pla2g4a, Resf1, Gnb4, Coq8a, Plekhf2, Lgi4, Sgms2, Dennd2c, Fap, Mmp10, Plet1, Ccn1, Myrfl, Ubtfl1,
Atp6ap2, Arnt2, Sema7a, Sdcbp2, Slc22a4, Kdm7a, Pglyrp2, Mamdc2, Adgrd1, H2aj, Apob, Heatr9, Artn, Myom3, Plac8, Nphs2, Fyb1, Rsad2, Eif2ak2, Vamp1, Acp7, Ccdc181, Mmp9, Mdm2, Peli1,
Dclre1c, Arid5a, Trim63, Ramp3, Pacc1, Muc16, Ube2l6, Cox6a2, Pakap, Tmem184b, Cttnbp2nl, Zbtb10, Psme1, Als2cl, Tmem169, Sele, Atp13a4, Tmem229b, Plb1, Tspan10, Aff1, Ogfod2, Slc28a1, Vstm2l, Pcdh1,
Map2k6, Ambp, Dhdh, Ogfr, Elmo1, Paqr8, Snai2, Dop1b, Arhgef28, Gch1, Ecm1, Sema4f, Gjd3, Btg3, Iglon5, Grm4, Bank1, Plek2, Dnah10, Ttbk2, Gcc1, Atp6v1c1, Eef1a2, Socs1, Fosl1,
Kcna6, Myl10, Ciita, Prr13, Vcam1, Celsr2, Npc1, Prxl2a, Cyb5r1, Cfap251, Msh3, Ecel1, Fam237b, Slc23a2, Akain1, Lims2, Slc22a23, Pou2f3, Aldh1l1, Apobec1, Sparcl1, Cxcl9, Tgm5, Ablim3, Lmbrd1,
Ivl, Zfand2a, Fabp3, Ifnb1, Chdh, Akr1b1, Irf7, Dnajb2, P3h2, Mymk, Olfm4, Glce, Fgl1, Otogl, Tlr3, Vil1, Ampd1, Clec5a, Lrrc51, Fgd3, Ripk2, Hcls1, Fut2, Trarg1, Lamb3,
Perm1, Garin1a, Lgals9, Grk3, Gys2, KIAA1755, Tslp, Gucy2c, Nedd4l, Herc6, Hspa5, Tanc2, Il1rl1, Acad10, Cyp26b1, Sord, Scml4, Parvg, Vgf, Camk1d, Trim17, Adap1, Clip4, Zfyve1, Cdhr1,
Il1rn, Acp5, Trhr, Bnip5, Ptprt, Pax5, Ankrd12, Hmcn2, Oas3, Fam107b, Notch3, Cd47, Trpm8, Esr1, Slc7a11, Tnfsf10, Arl4a, Ralgps1, Phlda1, Kansl1l, Arhgef16, Siah3, Gadd45a, Oxr1, Htr2a,
Plin2, Zmynd15, Dio2, Dnajb4, Ltk, Fosb, Tnfaip6, Myom1, Fcer2a, Flrt3, Atosb, Ush1c, Arl5c, Ca6, Gnat1, Atg12, Stap2, Pdgfb, Nfkbiz, Cyp4v3, B2m, Drc11l, Napsa, Nwd1, Efcab8,
Chrnb2, Col5a3, Atp6v1b2, Ankrd33b, Parp14, Rnf183, Tbc1d2b, Gm2a, Eepd1, Nppb, Hmox1, Abhd6, Cdhr4, Slc36a2, Slc45a3, Asap3, Nlrc5, Icam1, Plekha6, Yju2b, Cfap276, Zfp3, Zbtb18, Ush1g, Gjc2,
Dspp, Slc20a1, Tincr, Tor1aip2, Sdk2, Dusp10, Procr, Stambpl1, Amotl2, Lsmem1, Nucb2, Tex14, Smtnl2, Stx11, Dscaml1, Trex1, Foxh1, Cst6, Dnhd1, Rbm18, Il18, Ly6e, Cd82, Ascc3, Amn1,
Stmn4, Gpcpd1, Susd2, Birc2, Btg2, Ddb2, Trpv3, Gadd45g, Hsd11b2, B3galt5, Uvrag, Il17f, Ppp1r12b, Plat, Il15, Selp, Lta, Hoxd10, Zfr2, Cfap92, Pdzd2, Adm2, Tcirg1, Catsperd, Zkscan6,
Galm, Galnt17, KIAA1958, Eif4b, Cpeb4, Fam110b, Rasd2, Mthfs, Wwtr1, Ctsb, Acsbg1, Bcar3, Cpeb3, Cep162, Parp11, Hc, Havcr2, Pik3r3, Pou2f2, Itpka, Frmd3, Slc11a1, Csf2, Cd74, Baiap2l2,
Osbpl5, Snx10, Tifa, Pnrc1, Tmprss2, Bmp10, Ceacam16, Bst1, Fam171b, Vwf, Pla2r1, Cep85l, Sstr5, Cd40, Pdzd7, Dtx3l, Zhx2, Trp53inp2, Il6st, Mipol1, Ltb, Batf2, St3gal1, Fgd4, Rhbdd1,
Smcr8, Cmpk2, Smox, Rasl11b, Hdc, Lrrfip2, Tnfaip2, Tmem176a, Syt14, Spsb1, Ddhd2, Tgif1, Slc14a2, Ppfibp2, Trim29, Myc, Gpat2, Rgl1, Vxn, Hao1, Dpys, Cacna1g, Unc93b1, Plekha4, Ca7,
Idnk, Bdh2, Cxcl16, Cd3g, Shisa5, Hivep2, Ccn5, Mocos, Mef2b, Sobp, Lamc2, Pip4k2c, Pnck, Rhbdf2, Gpat3, Gabrr1, Gba1, Cgn, H2ac25, Arl4c, Axdnd1, Sgk1, Laptm4b, Nfkbia, Fibcd1,
Filip1l, Il25, Ccn3, Tlx1, Plxnb1, Ryr1, Klhl24, Tmem106a, Ptgs1, Tapbpl, Tor3a, Blcap, Scg2, Il11, Tecpr1, Adamts4, Cpeb2, Dusp5, Trim24, Tnfrsf9, Psmb8, Nfkbie, Sh2d6, Gnpda1, Slc9a3,
Lpin2, Fam20c, Ikbke, Tg, Il27ra, Foxj1, Fyn, Zc3hav1, Extl1, Tspoap1, Prkch

Down-regulated or lower (1767):
Fkbp5, Rnf168, Chaf1a, Cluh, Slc38a6, Top2b, Nemp1, Xkr5, Plcb3, Nup188, Ubr3, Mgll, Exoc8, Ptgfrn, Ptrhd1, Rap1gap, Acta2, Rpl3, Rbm10, Ewsr1, Dock6, Cct8, Crip1, Fam149a, Prdx3,
Pmm2, Vps36, Smarca4, Cenpx, Zmiz1, Nelfa, Csnk1g2, Dazap2, Rpl10, Qser1, Arhgap35, Dhcr7, H1f0, Copa, Rpl7a, Zbed4, Hnrnpd, Nsmf, Pitpnb, Rbm3, Mapk14, Arsi, Chrm4, Ckap4, Cep55,
Hacd3, Tpm2, Acaca, Cplx3, Dis3, Nr2c2, Prpf8, Srm, Magohb, Rpl9, Rhno1, Agpat1, Cs, Gale, Bora, Mrs2, Pkm, Rnf26, Epn1, Sack1d, Mfn2, Med1, Smg5, Pigu, Cpsf2,
Ptov1, Rhobtb3, Sdha, Paqr4, Stk39, Col6a1, Vamp3, Dolk, Cpsf6, Chtf8, Adss1, Osgep, Cks2, Mcmbp, Rnf24, Polr1b, Hnrnpul2, Tmpo, Tinagl1, Drg1, Btbd2, Pcbp1, Vps26b, Ube2l3, Tnrc18,
Cyp39a1, Nanos1, Stoml2, Srsf2, Slc37a4, Sike1, Plp2, Heatr3, Pgm1, Prelid1, Gusb, Tmem123, Cnot3, Bnip3, Ybx1, Tead2, Cryz, Nosip, Vps54, Cyb5r3, Lsm6, Seh1l, Pbk, Atp11c, Pcsk9,
Slc16a3, Xpo7, Tusc3, Rps21, Gemin6, Nadk, Gtpbp1, Prrc2a, Arpc4, Hdlbp, Psmc3ip, Dido1, Rbm14, Purb, Tfap4, Grk2, Ube3b, Gbx2, Ncs1, Celf1, Slc18b1, Hnrnpul1, Mapk1ip1l, Pdha1, Crat,
Kti12, Ipo11, Micos13, Ywhae, Lmnb1, Fdps, Tmem258, Chd1l, Atp5pf, Mccc2, Stt3b, G2e3, Sfpq, Sdhd, Hsd17b4, Srsf9, Cdc23, Armh3, Tysnd1, Kdm8, Itgb1, Arcn1, Rp9, Tle2, E2f2,
Fam149b, Dstn, Pomgnt1, Mcm3ap, Apod, Gpx1, Cops3, Rcn2, Capza1, Selenot, G6pc3, Nfatc3, Zc3h7b, Ube2z, Alg5, Itpripl1, Glo1, Mllt6, Dse, Suv39h1, Slc6a6, Alg8, Arpc5, Arhgdia, Dph1,
Paxip1, Fzd2, Capns1, Cdkn2c, Ppih, Sass6, Egln1, Hspd1, Btbd1, Calhm2, Trabd, Zhx1, Rpl7l1, Klhdc8a, Dhx29, Card10, Coa5, Sacs, Polr3h, Acap3, Ints2, Actb, Eps8l2, Sfxn1, Rapgef1,
Top2a, Flnc, Gpbar1, Pop1, Slc29a1, Sae1, Calm2, Zfp207, Ap1g1, Ppm1m, Phf1, Ciapin1, Eif4a3, Utp6, Mex3d, Padi3, Nf2, Fkbp3, Tra2b, Ube3a, Hirip3, Ndufa9, Pitpnm2, Wbp1, Zcchc24,
Hspg2, Etv4, Agpat2, Lrp8, Trip13, KIAA0930, Kdm4b, Chmp3, Cd9, Kpna2, Smc1a, Tfeb, Sf1, Ccnd1, Ankib1, Cct6a, Ncor2, Hnrnpa1, Ncor1, Otub1, Fbxl14, Syngr2, Ogfod3, Fancd2, Aldh16a1,
Atp5f1c, Gatc, Comt, Ddb1, Ptch2, Mat2a, Slc39a3, Adcy7, Brk1, Pcca, Acat1, Lpgat1, Srsf3, P3h4, Pccb, Prpf31, Pafah1b2, Got2, Tnks2, Gcat, Nrbp1, Son, Phlda2, Anapc5, Fnta,
Rxylt1, Pspc1, Tsen34, Acy1, P3h3, Rnaseh2b, Usp1, Rnf121, Ldlrap1, Mdh1, Rps6ka3, Heatr1, Rabl6, Nup133, Ddx3x, Polq, Slc39a10, Ola1, Sh3bp5, Wnk1, Gnai3, Tbl2, Igf2bp1, Nudcd1, Phb2,
Hnrnpr, Tecr, Map3k6, Gphr, Acsl3, Rangrf, Arhgap29, Drg2, Ipo9, Hadhb, Ilf2, Strap, Rhoa, Capn5, Cd248, Tomm40l, Col16a1, Kank2, Itga1, Lfng, F2r, Arhgef17, Gli2, Vdac1, Tnpo3,
Siva1, Slc29a2, Sp1, Lrwd1, Nfic, Cul1, Sav1, Itpa, Wdr1, Arpin, Pwwp3a, Ruvbl1, Stt3a, Ddx5, Ryk, Ect2, Nop10, Otud4, Uck2, Morc4, Lmnb2, Fbxw2, Ccnb2, Rpl23a, Iqgap1,
Dcaf7, Polr2m, Gmps, Ap1m1, Hspa14, Eif2b5, Pfkp, Trim65, Cct7, Stat6, Ssna1, Sf3a3, Gpam, Serpinh1, Ddx6, Dolpp1, Nudt5, Neil3, Nfs1, Tmed2, Coro1c, Srrt, Khdrbs1, Septin11, Sypl1,
Ppp2r5d, Ubl4a, Bcl7c, Rps6ka4, Psip1, Hlf, Lrrc41, Pdss1, Uevld, Iars2, Cln6, Skp2, Tsr1, Twf1, Bcat2, Mbnl3, Nelfcd, Mob1a, Pwp1, Cacybp, Mis18bp1, Hdac1, Golm1, Csrp1, Clstn1,
Strn, Smad5, Fer, Dlat, Hadha, Cdca8, Ndufc2, Dnph1, Mix23, Vill, Ssr3, Vcp, Selenoi, Slc25a4, Nt5dc2, Calm3, Myadm, Foxm1, Prdx1, Nexn, Eif3l, Alkbh5, Scap, Adh5, Galnt2,
Sec61a1, Nelfb, Acad9, Prmt7, Sh3bgrl, Thap12, Sec24c, C1qtnf6, Sf3a2, Edc4, Ppia, Septin4, Rcor2, Psmd6, Cse1l, Pmvk, Set, Hnrnpa0, Ckap5, Mvb12b, Lrrc40, Eif3b, Get4, Hmgb2, Kif15,
Cracr2b, Dele1, Dctd, Swi5, Olfml3, Msrb3, Ncapg2, Myo1c, Tspan14, Ldlr, Acads, Mmut, Mad1l1, Lpcat3, Kras, Elovl5, Ndufs1, Tom1l2, Snrpd3, Nek8, Ube2v1, Palb2, Anp32e, Prps2, Fkbp1a,
Impa2, Tmtc3, Wfdc12, Eogt, Hdgf, Rbm19, Blm, S100a6, L3mbtl2, Wdr5, Tet3, Septin10, Smarcd1, Nutf2, Trim37, Dlst, Zcchc8, Pa2g4, Fermt2, Zfp106, Usp10, Ptbp3, Slc20a2, Fscn1, Plk1,
Oxct1, Lamc1, Srsf7, Gamt, Ubap2, Dhdds, Eftud2, Tmem147, Gja1, Cenpm, Fig4, Ptp4a2, Mcm3, Tufm, Eif4b, Hnrnpdl, Jade2, Agps, Kif20a, Xrn2, Rpl21, Phb1, Ak4, Rrp12, Ankrd27,
Agpat5, Tspan17, 2900026A02Rik, Mcm6, Arhgap33, Snx17, Lrp11, Poglut3, Arhgap18, Tpr, Endog, Sapcd2, Zdhhc8, Mydgf, Smarcb1, Chst14, Smim7, Ugdh, Fbxo21, Rfx7, Ndst1, E2f8, Mrpl9, Ptms, Vkorc1l1,
Usp34, R3hcc1, Dlx1, Ivd, Pcnt, Cast, Rps6ka1, Atp5f1a, Pde4a, Kif2c, Ppp1r3e, Aco2, Fbxw8, Orai3, Erp29, Cers5, Ano1, Abcf1, Ercc8, Mims1, Lasp1, Cenpi, Hnrnpm, Fat1, Tpm4,
Ehd2, Tsnax, Tor4a, Gnb2, Kif20b, Tpst2, Aldoa, Fpgs, Pgd, Immt, Tomm70a, Mrpl42, Wfdc1, Msto1, Fem1a, Snx25, Cpsf3, Tcerg1, Wdr76, Polr3g, Cnot10, Mgst3, Eif4g2, Stil, Dazap1,
Rab35, Fubp1, Cav2, Tmem164, Dnajc5, Prkaca, Isy1, Rps15a, Mapk1, Brd3, Letm1, Cdc6, Tmem64, Rab1b, Ints1, Ube2n, Ulk2, Eef1a1, Snrpg, Gng10, Ndufv1, Srcap, Il17rc, Cyb5b, Slc71a2,
Thg1l, Ing1, Arhgap1, Alg9, Akt1, Dhx33, Eml1, Cox7b, Sf3b3, Ttyh3, Ahsa1, Arl2bp, Rangap1, Mxd3, Oat, Myof, Mrpl18, Meis2, Dpp8, Gatad1, Morf4l2, Tomm40, Cstf2, Mapk11, Sema3b,
Tk1, Bltp2, Tpm3, Vsir, Slc24a5, Snrnp200, Atn1, Kif23, Alg10, Cyp20a1, Kif1c, Suclg2, Plbd2, Ssc5d, Wdr48, Mars2, Gdi2, Rfc1, Slc19a1, Lig1, Lrpprc, Mprip, Pfas, Ldha, Topbp1, Echs1,
Prpf19, Depdc1a, Cdk4, Tirap, Mtx1, Cdk6, Sumo2, Uqcrc1, Prkcz, Col4a1, Naf1, Rpp30, Nol7, Hnrnpa3, Dpy19l1, Psme3, Pip5k1c, Appl1, Cap1, Hsd17b12, Spc24, Hipk4, Cog5, Cnot9, Tnrc6a,
Nfatc2, Clcn4, Ptpn6, Rbbp7, Ctbp2, Npm3, Glrx, Psat1, Gapdh, Nono, POM121C, Amfr, Bcor, Metrn, Nde1, Uqcrc2, Nucleolin, Prkar2a, Tubb6, Aprt, Uba2, Tspan4, Acp1, Taf6, Dixdc1,
Tmem51, Map3k3, Vps25, Wwp2, Vcan, Ubap2l, Pacs1, G3bp1, Spart, Bckdk, Noct, Smchd1, Gart, Cdkn2d, Col1a1, Gcn1, Hmgb1, Tlk1, Prkag1, Ipo5, Kctd17, Arhgef39, Cops6, Dld, Stx2,
Rnf10, Mms19, Dars2, Dpagt1, Arf5, Supt16, Emg1, Tm9sf3, Pimreg, Rbl1, Nasp, Kmt5a, Arhgef19, Agk, Adss2, Tcof1, Hif1an, Lman2, Pus7, Mbtps1, Phldb1, Dusp18, Vcl, Bag6, Jak3,
Eif2a, Nphp3, Sidt2, Bmi1, Snrpf, Hnrnpl, Cip2a, As3mt, Gatd3a, Ddx1, Ilk, Nup107, Nup85, Eif4h, Cenpa, Ccdc124, Ptdss1, Cnot6, Akap12, Kif26a, Arpc2, C1qbp, Cdc20, Tmx3, Gnai2,
Zfp91, Polr2b, Fancm, Pisd, Aspg, Trmt61a, Arhgef1, Cct2, Hras, Selenoh, Aarsd1, Rps4x, Cyc1, Lbr, Fbl, Selenon, Gls, Caprin1, Pon2, Anapc15, Srebf2, Plk4, Ctdnep1, Ube2i, Gspt1,
Nudcd3, Impdh2, Ankrd52, Rfc4, Htra3, Crtap, Tprg1l, Pgam1, Marchf8, Rpl11, Tbl3, Mettl9, Cavin1, Wdr90, Ndufb10, Kmt2e, Arl6ip4, Rnpepl1, Polr3b, Ncapd2, Cdc25b, Actr1a, Eif4a1, Txn1, Sppl2b,
Slc25a3, Abhd14b, Incenp, Pole, H3-3B, Nuf2, S100a4, Tnpo1, Slc10a3, C1qtnf1, Tuba1b, Wdfy3, Tlcd3b, Lrrc59, Erlin2, Pkn2, Tle5, Ndufaf8, Sbf1, Ptch1, Stk24, Kdelr1, Coa8, Ubtd2, Il6ra,
Fasn, Farp1, Dera, Flna, Cnn3, Plac9, Cyfip1, Rpl31, Fto, Plec, Exosc10, Ston1, H2az1, Rnaseh2c, Ncln, Tkt, Cd109, Rpl13, Usp7, Rcc1l, Knl1, Zmpste24, Hmgn1, Kif14, Tpi1,
Tcp1, Dnajc22, Mcm2, Cntrl, Slc16a1, Ostn, Erbb2, Dbi, Cpt2, Me2, Septin2, Tgfbrap1, Glrx3, Nt5c3b, Rsad1, Ubr7, Gorasp2, Nrm, Tyms, Cdk2, Pygb, Nacc1, Abce1, Txndc5, Atl3,
Hnrnpu, H3c1, Tmem165, Khsrp, Mrpl2, Psmc1, Grk6, Poldip2, Tor2a, Tln1, Czib, Rps3a1, Rab34, Serbp1, E2f4, Numa1, Gfm1, Map3k11, Atp11b, Sparc, Gpaa1, Dpp3, Stard4, Acadvl, Myo5a,
Myl6, Melk, Fgfr1op2, Cenpf, Gps1, Septin9, Mgat2, Rgma, Mlf2, Tdg, Rprd1b, Gpd1l, Eef2, Mast2, Eif4ebp2, fh, Smarcc2, St6galnac6, Elp2, Nab2, Cbfa2t3, Zdhhc5, Rps11, Nup37, Glis2,
Slc35b2, Zc3hav1l, Spns2, Samm50, Rnf220, Slc35a4, Pdpr, Ankle1, Ttc7, Cdk2ap1, Lrfn4, Bace1, Hacd1, Eif2s1, Rpl4, Rdx, Ero1a, Ssb, Chmp6, Birc6, Ap2m1, Cfl1, Bad, Rpl24, Trrap,
Tmem254, Retsat, Dgkz, Notch1, Ccnf, Nxt2, Shmt2, Mthfd1l, Rhbdf1, Zmynd11, Rcc1, Wwp1, Usp39, Midn, Tcf25, Aifm1, Xrcc3, Sardh, Rybp, Galnt4, Cenpc1, Zfp143, Utp20, Ap2a1, Wdr83,
Mrps15, Elovl6, Tarbp1, Ecd, Hnrnpk, Mxra7, Clock, Arhgap19, Bmpr1a, Aacs, Bahcc1, Kif18b, Mospd3, Eef1g, Dnmt1, Xpo5, Pif1, Nrf1, Syne3, Lrrc32, Col6a2, Rrp1b, Asl, Sema6b, Rbx1,
Eif3e, Mthfd1, Egln3, Arfgap2, Arhgap9, Micu2, Slc72a1, Aspm, Rpl15, Fam162a, Smc6, Dock7, Dcaf1, Rac1, Anapc1, Ube3c, Bak1, Trpm7, Ankrd37, Ptma, Gatm, Bcap29, Tfdp1, Cav1, Kars1,
Tle6, Mtarc2, Samtor, Nnt, Ppp3cb, Bok, Med9, Rpl23, Rnf145, Npepl1, Bcl9l, Cers2, Lage3, Ywhaq, Mcrs1, Mpnd, Cd151, Fus, Eif5a, Fam120a, Scrib, Atp5f1b, Cdca4, Slc67a1, Anapc4,
Papss1, Ssbp3, Npepps, Xpo4, Tmem97, Gli1, E2f7, Yif1a, Taok2, Cul4a, Pofut1, Cpne3, Szrd1, Rad21, Fkrp, Rab11b, Pax6, Ttl, Mtap, Nfix, Tlcd3a, Crocc, Ppp1ca, Ywhab, Wdr6,
Ubiad1, Nucks1, Rpl36, Rps25, Mbnl1, Rnft1, Pten, Snrnp40, Cenpl, Ppa2, Ywhah, Ski, Xpot, Pigq, Iqgap3, Sptan1, Ppp2r1a, Hnrnpa2b1, Tm9sf1, Efemp2, Banf1, Nop16, Atad5, Eif4enif1, Tmem234,
Troap, Slc25a13, Gstt1, Ckap2l, Usp5, Fech, Tubg1, Arf3, Trappc1, Rtel1, Flvcr1, Tamm41, Atp13a1, Med14, Mri1, Dcbld2, Pkp2, Ptpmt1, Arl5a, Pskh1, Sbf2, Snx4, Gys1, Ddx11, Rrm2,
Omg, Dctn1, Gabpa, Hmgb3, Gcdh, Urb2, Rps17, Gtf2i, Med16, Nek9, Akt2, Idh2, Eif1ax, Lsm11, Ak3, Adgrl1, Mad2l1, Naca, Grhpr, Cpsf1, Ptpra, Ticrr, Ctdsp2, Ppp1r14b, Huwe1,
Thrsp, Hmbs, Ctdsp1, Obi1, Ccdc50, Ppp6r1, Wdhd1, Ppat, Foxk2, Smyd5, Polg, Hspa4, Rpl36a, Poc1b, Ssrp1, Prodh, Rad23a, Muc5b, Babam1, Entpd2, Ptpa, Klhl23, Papola, Pphln1, Hira,
Cul7, Exosc8, Ube4b, Gnptab, Ublcp1, Lmna, Ppif, Cad, Anxa1, Unc5a, Spsb4, Wdr41, Lancl2, Mpzl1, Arf1, Nin, Lsp1, Chrac1, Nfyc, Rab3d, Actl6a, Map3k7, Akap8, Prr11, Kpna6,
Upf1, Ripk3, Pus7l, Nr2f6, Smc2, Rpl7, Mettl26, Evl, Cdca2, Mpg, Slc7a5, Ap2b1, Bend3, Tubgcp6, Rpia, Opa3, Raver1, Tubb4b, Idh1, Cbx5, Rpusd2, Thrap3, Cks1b, Usp24, Ago1,
Prc1, Ctnnal1, Abhd8, Anxa2, Cbx3, Rps7, Cavin3, Ccnb1, F2rl1, Smarcc1, Mvk, Kirrel1, Aldh1l2, Timcc, Mrps27, Rpl17, Sipa1, Add1, Asxl1, Farsb, Prmt5, Rpl18a, Anln, Lmf1, Cenpt,
Zscan21, Pip4k2b, Megf8, Pja1, EIF2S3, Tst, Mogs, Rsu1, Tgif2, Kpnb1, Hcfc1, Rbbp9, Dennd6a, Wasf2, Adgre5, Kdm2b, Rrm1, Ccnd3, Mpdz, Rps6, Acot9, Evc, Gipc3, Palm, Galk1,
Pank2, Cttn, Mcm7, Med22, Nup155, Clstn3, Sinhcaf, Emp1, Maoa, Tcf12, Ddx23, Col5a1, Nedd4, Nup205, Ptpn9, S100a11, Eya2, Nol11, Etv5, Tardbp, Cdk1, Cdc42, Prmt1, Camkk2, Nmral1,
Tpcn1, Lss, Spag5, Ccna2, Tmppe, Ahcy, Chtf18, Clybl, Nup93, Hexim1, Nsf, Atxn1l, Zdhhc3, Fes, Ufsp2, Pprc1, Jpt1, Nsun4, Snrpd1, Cops7a, Nrarp, Ccni, Depdc1b, Pals2, Pabpc4,
Rnf187, Pcbp3, Matcap1, Stra6, Smyd2, Kcnab2, Zdhhc16, Pmp22, Ppib, Ctdspl, Ints3, Ssbp4, Ppm1f, Flii, Ube2c, Siglec1, Espl1, Pdcd6ip, Ddx46, Sdr39u1, Igf2r, Jmjd7, Nras, Gpc1, Bub1b,
Bpnt2, Zdhhc2, Kdm5c, Myo7a, Abracl, Msh6, Med24, Mmgt1, Tcf3, Rgs11, Cdca3, Kif22, Mtcl2, Smc4, Cr1l, Rsrc1, Eva1b, Actr2, Ssr1, Higd1a, Dicer1, Shc1, Uhrf1, Dut, Jmjd8,
Arrb1, Ywhaz, Slc25a5, Jpt2, Cct5, Emc10, Nxpe3, Ncaph2, Emp3, Csnk2a1, Stard7, Dag1, Heatr5a, Smpd4, Xpnpep1, H3-3A, Sptssa, Wdr82, Lgalsl, Dhx16, Mtpn, Tpst1, Myl9, Ftsj3, Atp5mc3,
Dusp11, Pum2, Nudcd2, Cdca7, Fundc2, Tubb4a, Ppp1r9b, Pcbp4, Ampd2, Larp4, Rpl22, Aco1, Ext2, Exoc7, Cnn2, Polh, Ankrd13b, Hook3, Erh, Pcbp2, Nt5dc1, Tmem238, Dock1, Nolc1, Dtymk,
Nubp1, Csk, Epb41l2, Knstrn, Stmn1, Lrp5, Sf3a1, Nat10, Pold1, Fkbp4, Strn4, B4galt2, Eif4g1, Mtmr1, Ctnnd1, Cdkn3, Asf1b, Tango6, Nap1l4, Srsf10, Rin1, Ptpn1, Rpl27, Ndufs8, Tbl1xr1,
Mki67, Zdhhc7, Fkbp9, Ei24, Ppp6r3, Sfxn3, Rnf217, Pacsin2, Mto1, Ppp4r1, Vangl1, Dhcr24, Smo, Pfkl, Fgd1, Pdf, Ipo8, Cpped1, Ptbp1, Wdr4, Hmgn2, Ganab, Snu13, Amhr2, Idh3g,
Pclaf, Gnl3l, Slc4a2, Hnrnpf, Isg20l2, Rasgrp2, Rcc2, Ctbp1, Aurkb, Macf1, Ndc1, Cep89, Diras1, Fads1, Golm2, Slc7a6, Pnma5, Itpr3, Polr1a, Alyref, Racgap1, Nes, Tmem168, Rnaseh2a, Kif11,
Arid2, Epb41, Miip, Gabpb2, Pafah1b3, Nt5c2, Plpp2, Dhx9, Crk, Psmd2, Fads2, Cenpe, Dnajc13, Mapre1, Sh2b3, Scarb1, Eri2, Agap1, Rtn3, Wif1, Acadm, Ints11, Sin3a, Def8, Pbrm1,
Krt8, Ncbp1, Klhl42, Slc30a7, Rhot2, Trim35, Ddx39a, Bzw2, Cdc25c, Ptpn11, Erlin1, Dgcr2, Rhoj, Uqcrh, Abcb8, Meaf6, Capn2, Mphosph9, Ubqln4, Vasp, Slc14a1, Parva, Morf4l1, Syncrip, Tmem39b,
Pold2, Ap2a2, Ide, Elovl1, Wfdc2, Rps23, Scrn2, Col9a1, Kntc1, Emd, Cacna1a, Ap3m1, Mybl2, Bzw1, Sertad3, G6pdx, Nans, Cnot1, Gstcd, Cherp, Aldh5a1, Hnrnpab, Mboat7, Mtch1, Rfc5,
Wsb2, Rpl29, Atp8b2, L3hypdh, Dip2a, Naa10, Rpl10a, Aldh9a1, Aqr, Actg1, Fam171a1, Ankrd13c, Fubp3, Wdr36, Pcolce, Pcnp, Pmpca, Sigmar1, Nbn, Men1, Txnrd2, Trub1, Recql, Ech1, Narf,
Pdk1, Ahnak, Uri1, Bnip3l, Dnajc19, Tmed10, Api5, Poglut2, Crb2, Paqr7, Surf4, Ostf1, Rap1gds1, Rab8a, Nmt2, Acly, Ttll12, Eif4e, Dkc1, Eef2k, Parp1, Dpp9, Kctd14, Sec13, Sephs1,
Impdh1, Agl, Prkab1, Ltbp4, Hadh, Slc25a12, Bpnt1, Stx17, Eif2b1, Dgcr8, Lman1, Nipsnap2, Myo19, Sub1, Ubr1, Nipa2, Wwc2, Trpc4ap, Pcif1, Chd4, Nup160, Hnrnph1, Arhgap11a, Rnpep, Hdac3,
Mtrex, H2az2, Tmed1, Capn1, Dhx15, Lpcat4, Pgp, Cenpb, Irak1, KIF4A, Prep, Farp2, Tbcd, Pgk1, Carm1, Slc25a15, Tpx2, Tmem43, Nol9, Lrrc15, Ppm1g, Clspn, Mlph, Vgll4, Pmepa1,
Xxylt1, Gnpat, Snrpb, Casp9, Casd1, Minpp1, Dnaaf10, Ctcf, Gnb1, Prr33, Srsf1, Kctd9, Nudt21, Ppil1, Chst12, Slc25a17
